Organism: Homo sapiens
Source: CM4AI KOLF21J CRISPRi Gene Perturbation Atlas, Harmonizome

Up-regulated genes (321):
ACRBP, GJA9, C12orf71, RASL10A, NPR3, PF4V1, VWA3A, DUSP28, OR2AG2, PRRT1B, AOC1, AKR1D1, PCDHGA12, ZNF471, WAS, UFSP1, TNFRSF1B, PABPC4L, CD36, PDE6C, NPIPA8, GAB2, SPDYE6, SLC9C2, MITF,
SLC26A3, COG6, KIF2A, HERC1, TOR4A, PPP1R10, PLCXD2, CCNB3, CPHXL, ASAH2, PAG1, ROPN1, FKBP5, EVI2A, PKHD1L1, HSD3B2, SEC14L3, PGF, CDH10, SRRM5, ILDR2, WNT4, TCN1, HRK, TNFSF12,
TTLL13, RASSF6, ABCA2, NOTO, SERPINA10, AQP3, CARMIL3, SHLD3, UPK1B, SSTR3, GJC2, GPRC5A, KLHDC8A, GNA15, POLR2G, TEX35, SOX30, RPL36, KRT7, SMOC2, NPPC, RSPH9, B3GNT9, CD28, RAB40A,
PPP1R3G, AOC3, XPNPEP3, NKPD1, IER5L, EBF4, BAHCC1, FXYD1, HES7, MGAT5, KIAA0408, TAB3, NOTCH2NLR, MYOM2, TMEM200B, FPR1, ENO1, CALR3, AKIP1, NEIL1, SHANK1, CSDC2, RNF208, NKX6-2, GREP1,
LARGE2, PANO1, KCNA3, FCGR2A, GABRG1, GGN, SGSH, MINAR1, DNAAF1, ANAPC4, LRRK2, LBHD2, ANKRD62, RPL41, PITX2, APBB3, HDAC10, CCDC91, ZNF25, TRHR, ARSI, FAM181B, CPHXL2, LEKR1, LTB,
KLRF1, FOXA2, NGEF, PYGO1, EBF3, DYTN, NFYC, APOC4, UBE2QL1, MYL11, CAV3, HSPB6, NPM2, LYPD1, C17orf78, IL15, SLC5A8, MTA1, CFAP73, H1-10, ADH7, ZNG1B, TRIM15, GRXCR2, GARIN5A,
STX10, ELFN2, SLC25A6, AP3B2, DEFB131B, FGD1, ARL14EPL, ERFE, CYP8B1, PTGER2, CD68, AOAH, DRD4, ARHGEF17, WFDC13, NEDD1, PDGFRA, CA9, PRRT1, TNFSF13B, EFNB1, GDF7, RASL11B, NUTM2G, CD37,
SLC6A11, DENND6B, NPBWR1, KLHDC1, ASZ1, TBX1, TM2D1, GPAT3, CDNF, RPLP2, SNORC, MGME1, PDPN, COXFA4L3, CFAP157, CRYGA, KCMF1, BAAT, FYB2, ST6GALNAC2, OR3A2, ASAH2B, PKDREJ, CDK4, MIA,
ZNF703, EDN1, SPDYE2, CEBPG, KLK12, TMPRSS11A, ALDH8A1, SPINK4, CNTF, CD1D, HSPB2, ATP6V1A, SYT5, NLRP7, FNDC7, NT5C1B, KLK4, TMEM128, PKP1, PIGG, SLC22A8, TRPC7, CA4, ERAS, OR9H1,
EQTN, LURAP1L, CABCOCO1, CCER2, FLNA, CREM, WIPF2, ITGB3, CLVS1, TMEM200C, KCNG2, TGFB1I1, ABCC2, CYP26A1, UBE2D2, GNA11, VAV1, ITGA11, DPP7, TDG, PTH2R, GPRIN3, OR5P3, NAT16, ZNF555,
H4C3, KLC3, RASSF7, HLA-DOB, S100A2, DKC1, HTR1B, PAX9, SH2D5, DVL3, ZNF641, ASMT, C19orf38, ACP7, PIRT, C6orf89, SLC20A1, ACSS1, ATG4A, ADCK2, SQLE, FHIP2B, JAKMIP1, LIN28A, IL19,
RANBP3L, H3-7, HRH4, MICU1, ANXA1, APOLD1, ONECUT2, TRPM8, OTOGL, XK, SIX1, EYA4, CPM, RAB27B, SLC25A45, PTPRA, MMP10, ZMYND15, SERTM2, HECW1, TUBA8, SLC30A10, AFTPH, ZNF761, FDX1,
IL1R1, TRAPPC2L, TOMM7, NTMT2, SLCO1B1, CPLX1, DRP2, FOXM1, PSPN, LAMB4, BTG2, PRKD3, MXRA5, HLA-DMB, GFUS, CCAR1, DUSP12, AUNIP, GBX2, MAGEA4, CFAP144

Silenced gene: GAPVD1
